Gene list: Methylprednisolone succinate_NCI-H1573
Species: Homo sapiens
Database: Harmonizome dataset Tahoe Therapeutics Tahoe 100M Perturbation Atlas
Description: Methylprednisolone succinate perturbation in NCI-H1573 cell line (Tahoe Therapeutics)
Set type: drug perturbation
Association: gene-drug perturbation associations by differential expression of gene following drug perturbation
Measurement: gene expression by RNA-seq

Increased expression (100):
ERO1A CES1 FAM13A SPAG9 RBPJ ELL2 NAMPT OGA NGLY1 SEC31A FHIP1A CAMTA1 RUNX1 ARRDC3 AGO2 TOP1 PHLDA1 TBC1D22A HELZ MKI67 JMJD1C HOOK2 SMG1 RICTOR USP34
MYH9 HNRNPU NPTN P4HB UBA6 TMEM165 ATXN7 BRWD1 ADAM17 FNIP1 KCMF1 KMT2E TNRC6A PTPRJ YEATS2 SOD2 KDM2A ZNF638 BNIP3L MARK3 PCBP2 KANSL1 TSC22D2 DCAF6 PPP2R5E
UVRAG FXR1 BIRC6 WDFY3 CANX SLC9D1 RAP1B TENT2 GCLC PABPC1 TNIP1 USP9X GSK3B METTL15 ARHGEF12 ARID2 ZC3H11A ANO6 MARF1 YAP1 VPS13B PTGS2 BTAF1 KDM6A HYOU1
ANKRD10 WDR45B BHLHE40 UBR4 DDX3X ARFGEF2 SUCO SLTM GLS2 RNMT MGAT5 SMC4 UBR5 YTHDC1 NDE1 NCKAP1 HDLBP RNF19A TFG ZFC3H1 PUM2 NFAT5 MED13L MON2 CUL4A

Decreased expression (100):
TMSB10 ASPH CEACAM6 PTPRM THSD4 ACTG1 S100A10 CXCL8 CEACAM5 GAPDH LAMC2 GPRC5A PHLDB2 HSP90AA1 EFNA5 CAV1 CST3 EGR1 CCND1 CD55 PDE4D MYL12A RNF213 IFI6 KRT18
OSMR KRT7 FOXP1 FTL AREG LPP GRAMD1B RPL35A TPM4 MYOF TPT1 LOC112694756 HLA-B SCEL B2M CUX1 AHNAK PDLIM5 PKM ERRFI1 AKAP12 PARP14 SEMA3C ZSWIM6 LMO7
VCL CALM1 SLC38A1 YWHAB MYO1E LOC102724023 ATP1B1 S100A11 MAML3 TRIM56 IGFBP5 NCOA7 LGALS12 ZMYND8 CCSER1 RPS24 ABCC3 TNS3 IMMP2L IER3 LAMA4 IGFBP3 AHNAK2 ARIH1 SP100
SMYD3 RPLP1 RIMS2 MYO1D RAB10 INTS6 NTN4 SLC7A11 NSUN6 ENO1 LDHA PLOD2 RPL34 MT2A S100A6 ASAP1 RABGAP1L RPS25 RAD51B ACSL3 NAALADL2 PATJ COXFA4L3 BRIP1 SERPINE2
